thioproperazine-2073
Homo sapiens, Harmonizome dataset CMAP Signatures of Differentially Expressed Genes for Small Molecules

Set type: small molecule perturbation
Association: gene-small molecule associations by differential expression of gene following small molecule perturbation
Measurement: gene expression by microarray

Increased expression (99):
- TXNRD2 (thioredoxin reductase 2)
- PWAR5 (Prader Willi/Angelman region RNA 5)
- BICDL1 (BICD family like cargo adaptor 1)
- MED28 (mediator complex subunit 28)
- CCL20 (C-C motif chemokine ligand 20)
- ZNF174 (zinc finger protein 174)
- RBMS3 (RNA binding motif single stranded interacting protein 3)
- DSC2 (desmocollin 2)
- ERN2 (endoplasmic reticulum to nucleus signaling 2)
- FLJ22184
- GBP1 (guanylate binding protein 1)
- FCMR (Fc mu receptor)
- AFF4 (ALF transcription elongation factor 4)
- PIDD1 (p53-induced death domain protein 1)
- IFI6 (interferon alpha inducible protein 6)
- FZD1 (frizzled class receptor 1)
- RNFT1 (ring finger protein, transmembrane 1)
- WIPF1 (WAS/WASL interacting protein family member 1)
- UBQLN4 (ubiquilin 4)
- SPATS2L (spermatogenesis associated serine rich 2 like)
- TINF2 (TERF1 interacting nuclear factor 2)
- HABP4 (hyaluronan binding protein 4)
- PCYT2 (phosphate cytidylyltransferase 2, ethanolamine)
- TRIM45 (tripartite motif containing 45)
- GPR4 (G protein-coupled receptor 4)
- HOXA4 (homeobox A4)
- TXLNG (taxilin gamma)
- ANAPC5 (anaphase promoting complex subunit 5)
- SLC30A5 (solute carrier family 30 member 5)
- GIT2 (GIT ArfGAP 2)
- MBTD1 (mbt domain containing 1)
- ELK4 (ETS transcription factor ELK4)
- CYLC1 (cylicin 1)
- S1PR1 (sphingosine-1-phosphate receptor 1)
- CASZ1 (castor zinc finger 1)
- SFTPB (surfactant protein B)
- RGS4 (regulator of G protein signaling 4)
- KIAA0930 (KIAA0930)
- HCFC1R1 (host cell factor C1 regulator 1)
- RO60 (Ro60, Y RNA binding protein)
- SOD3 (superoxide dismutase 3)
- SMG1 (SMG1 nonsense mediated mRNA decay associated PI3K related kinase)
- KMO (kynurenine 3-monooxygenase)
- SKI (SKI proto-oncogene)
- CLCN3 (Cl-/H+ antiporter 3)
- RABGAP1 (RAB GTPase activating protein 1)
- PPP5C (protein phosphatase 5 catalytic subunit)
- COQ7 (coenzyme Q7, hydroxylase)
- RPL23AP32 (ribosomal protein L23a pseudogene 32)
- TMEM63A (transmembrane protein 63A)
- SLC9A8 (solute carrier family 9 member A8)
- SGCB (sarcoglycan beta)
- ZNF609 (zinc finger protein 609)
- FCF1 (FCF1 rRNA-processing protein)
- LIG3 (DNA ligase 3)
- RAPGEF5 (Rap guanine nucleotide exchange factor 5)
- IQCE (IQ motif containing E)
- NUS1P3 (NUS1 pseudogene 3)
- PAFAH2 (platelet activating factor acetylhydrolase 2)
- SLC7A11 (solute carrier family 7 member 11)
- EPS8L1 (EPS8 signaling adaptor L1)
- ZNF224 (zinc finger protein 224)
- PLEKHA2 (pleckstrin homology domain containing A2)
- ZNF286A (zinc finger protein 286A)
- MIIP (migration and invasion inhibitory protein)
- PRKAB2 (protein kinase AMP-activated non-catalytic subunit beta 2)
- ACAN (aggrecan)
- SLC20A2 (solute carrier family 20 member 2)
- GPR107 (G protein-coupled receptor 107)
- CNOT4 (CCR4-NOT transcription complex subunit 4)
- SMAD5 (SMAD family member 5)
- ZMYM6 (zinc finger MYM-type containing 6)
- NCKIPSD (NCK interacting protein with SH3 domain)
- KIAA0319L (KIAA0319 like)
- KMT5A (lysine methyltransferase 5A)
- PTGES (prostaglandin E synthase)
- MYRF (myelin regulatory factor)
- TFEB (transcription factor EB)
- MFN2 (mitofusin 2)
- LHPP (phospholysine phosphohistidine inorganic pyrophosphate phosphatase)
- OVGP1 (oviductal glycoprotein 1)
- SOX13 (SRY-box transcription factor 13)
- TFAP4 (transcription factor AP-4)
- SETD6 (SET domain containing 6, protein lysine methyltransferase)
- ARAP1 (ArfGAP with RhoGAP domain, ankyrin repeat and PH domain 1)
- LPP (LIM domain containing preferred translocation partner in lipoma)
- LARP4 (La ribonucleoprotein 4)
- LDLR (low density lipoprotein receptor)
- HOOK1 (hook microtubule tethering protein 1)
- FANCC (FA complementation group C)
- LAT2 (linker for activation of T cells family member 2)
- SUGP1 (SURP and G-patch domain containing 1)
- STS (steroid sulfatase)
- SQSTM1 (sequestosome 1)
- SNIP1 (Smad nuclear interacting protein 1)
- MAST2 (microtubule associated serine/threonine kinase 2)
- NOX1 (NADPH oxidase 1)
- CPT1A (carnitine palmitoyltransferase 1A)
- CEL (carboxyl ester lipase)

Decreased expression (100):
- SLC25A40 (solute carrier family 25 member 40)
- NPDC1 (neural proliferation, differentiation and control 1)
- ACTR8 (actin related protein 8)
- EFNA4 (ephrin A4)
- SMARCD3 (SWI/SNF related BAF chromatin remodeling complex subunit D3)
- CADPS2 (calcium dependent secretion activator 2)
- UNKL (unk like zinc finger)
- MAGEA3 (MAGE family member A3)
- RAB3A (RAB3A, member RAS oncogene family)
- INPP5E (inositol polyphosphate-5-phosphatase E)
- TNFSF13 (TNF superfamily member 13)
- SPSB1 (splA/ryanodine receptor domain and SOCS box containing 1)
- P2RX4 (purinergic receptor P2X 4)
- TGFBRAP1 (transforming growth factor beta receptor associated protein 1)
- PTGER2 (prostaglandin E receptor 2)
- ARHGAP17 (Rho GTPase activating protein 17)
- BRAF (B-Raf proto-oncogene, serine/threonine kinase)
- MCM3AP-AS1 (MCM3AP antisense RNA 1)
- AXIN1 (axin 1)
- CCN3 (cellular communication network factor 3)
- FBXL15 (F-box and leucine rich repeat protein 15)
- BMERB1 (bMERB domain containing 1)
- PMPCA (peptidase, mitochondrial processing subunit alpha)
- NDRG4 (NDRG family member 4)
- GRAMD1C (GRAM domain containing 1C)
- IMPACT (impact RWD domain protein)
- SEC14L2 (SEC14 like lipid binding 2)
- HIRA (histone cell cycle regulator)
- STK16 (serine/threonine kinase 16)
- CLCN5 (Cl-/H+ antiporter 5)
- AOPEP (aminopeptidase O (putative))
- C17orf75 (chromosome 17 open reading frame 75)
- SLC27A3 (solute carrier family 27 member 3)
- WDR91 (WD repeat domain 91)
- BMP15 (bone morphogenetic protein 15)
- TAF15 (TATA-box binding protein associated factor 15)
- ME3 (malic enzyme 3)
- NPM3 (nucleophosmin/nucleoplasmin 3)
- TRPM2 (transient receptor potential cation channel subfamily M member 2)
- MPP2 (MAGUK p55 scaffold protein 2)
- TUBA3C (tubulin alpha 3c)
- TRMU (tRNA mitochondrial 2-thiouridylase)
- SLC12A9 (solute carrier family 12 member 9)
- ATP8B2 (ATPase phospholipid transporting 8B2)
- GLT8D2 (glycosyltransferase 8 domain containing 2)
- WDR46 (WD repeat domain 46)
- METTL2B (methyltransferase 2B, tRNA N3-cytidine)
- BCCIP (BRCA2 and CDKN1A interacting protein)
- APOL6 (apolipoprotein L6)
- ATP10D (ATPase phospholipid transporting 10D (putative))
- B3GNT3 (UDP-GlcNAc:betaGal beta-1,3-N-acetylglucosaminyltransferase 3)
- PRR14L (proline rich 14 like)
- PISD (phosphatidylserine decarboxylase)
- MUC3B (mucin 3B, cell surface associated)
- SPAG7 (sperm associated antigen 7)
- METTL25B (methyltransferase like 25B)
- ZNF276 (zinc finger protein 276)
- HYI (hydroxypyruvate isomerase (putative))
- TFF2 (trefoil factor 2)
- CCS (copper chaperone for superoxide dismutase)
- PLCB3 (phospholipase C beta 3)
- PAQR4 (progestin and adipoQ receptor family member 4)
- PMM1 (phosphomannomutase 1)
- PKD1L1-AS1 (PKD1L1 antisense RNA 1)
- EPHX2 (epoxide hydrolase 2)
- DCLRE1A (DNA cross-link repair 1A)
- LINS1 (lines homolog 1)
- TUBA3D (tubulin alpha 3d)
- ALKBH1 (alkB homolog 1, histone H2A dioxygenase)
- KRI1 (KRI1 homolog)
- SHPK (sedoheptulokinase)
- INF2 (inverted formin 2)
- ANKRD40 (ankyrin repeat domain 40)
- ZNF701 (zinc finger protein 701)
- ENTPD5 (ectonucleoside triphosphate diphosphohydrolase 5)
- EHD3 (EH domain containing 3)
- URM1 (ubiquitin related modifier 1)
- ITGB2 (integrin subunit beta 2)
- EGF (epidermal growth factor)
- MX1 (MX dynamin like GTPase 1)
- H3C8 (H3 clustered histone 8)
- DCAF17 (DDB1 and CUL4 associated factor 17)
- PYCR1 (pyrroline-5-carboxylate reductase 1)
- RCAN3 (regulator of calcineurin 3)
- CACNG1 (calcium voltage-gated channel auxiliary subunit gamma 1)
- KRT4 (keratin 4)
- GAREM1 (GRB2 associated regulator of MAPK1 subtype 1)
- FAM53B (family with sequence similarity 53 member B)
- H4C11 (H4 clustered histone 11)
- MAGEA6 (MAGE family member A6)
- ADGRE2 (adhesion G protein-coupled receptor E2)
- HSF2BP (heat shock transcription factor 2 binding protein)
- TRMT2A (tRNA methyltransferase 2A)
- HDAC7 (histone deacetylase 7)
- RARS1 (arginyl-tRNA synthetase 1)
- COG4 (component of oligomeric golgi complex 4)
- E4F1 (E4F transcription factor 1)
- HMGB3 (high mobility group box 3)
- TEAD3 (TEA domain transcription factor 3)
- TPK1 (thiamin pyrophosphokinase 1)
